Organism: Homo sapiens
Source: Harmonizome dataset LINCS L1000 CMAP CRISPR Knockout Consensus Signatures
Set type: gene perturbation
Association: gene-gene associations by differential expression of gene A following perturbation of gene B
Measurement: gene expression by L1000 assay

Increased expression (250):
IFI27, CA2, FABP4, EEF1A2, TSPAN13, SPRED2, ASS1, NPY1R, ADIRF, COL15A1, MT1X, ISG15, MT1G, FHL1, CD40, DNAJA3, MGLL, AQP1, SST, MT1F, MT1M, MFAP5, ACKR1, L1CAM, MEOX2,
ADH1B, RFTN1, ADGRG2, PCK1, SPARCL1, CHGB, CD93, SELENOP, LMO2, ITGA6, CAV1, XPO7, SLC38A2, FILIP1L, MT1H, RGS5, MYO1B, FABP1, LCP1, MT1E, ARNT2, AREG, PRDX2, CHRDL1, SEZ6L2,
ISG20, PXDN, GNAS, ITIH5, MX1, CDH5, MCAM, MT1HL1, TIMP3, GPC3, TFF1, SLC30A1, MIR22HG, TGFBR2, AOC3, EIF2S3, SAMD4A, OXA1L, JAM2, GCH1, ASPN, HSPA4, SLC26A3, HCRT, STMN2,
EDN3, STOM, F2RL1, FKBP4, CARD10, PLA2G2A, SPRY1, SDC2, TRIM22, TUBB2B, SPRY4, TNS1, REEP1, CD36, MT2A, CFH, APOLD1, CXCR4, TENT5A, UGT2B15, ATP6V1D, P2RY14, PDZD2, COL4A2, ARHGAP29,
NEDD9, RET, RGCC, ELK3, EHD3, EMP1, SLC12A2, A2M, DNAJC12, FGFR2, ALDH7A1, STK17A, NID1, STK10, CDIPT, LRRFIP1, GDE1, VCL, IFIT1, BEX1, CCL21, PLVAP, TMSB15A, CYP4B1, TFAP2C,
ANOS1, FGFR1, SLC1A1, EGFL6, SYBU, MAP3K7CL, CLDN5, EMCN, SLC25A6, SCUBE2, S100A14, PLSCR3, ADGRL4, OSBPL10, PDE2A, HSD17B2, IFI6, ARG2, ARHGEF40, SNX13, CD99, CRABP1, TENT4A, ADIPOQ, KLF6,
CHN1, CALCRL, MAGED2, SORBS1, COL9A3, GPA33, TMT1A, DDX21, SHC1, CDKN1A, ENPP2, SNAP23, MUC2, COL14A1, IFNGR1, LIMS1, PCSK1, DUSP11, DCPH1, MFAP4, RETREG1, CXCL14, PCDH17, ID3, SLC20A1,
TMEM204, DAXX, CLCA4, CA4, THBD, MEN1, PCSK5, ZNF165, KRT8, DMTF1, NCK2, CPE, BCAR3, C14orf132, CRK, WDR45, GLOD4, ADGRG6, MTUS1, ABAT, WDR26, RUFY2, LUM, GABARAPL2, DYNLL1,
MKNK2, RELN, OGN, METRN, PDK4, KIAA0040, SCGB2A2, UQCRC2, LGALS4, ALB, IL13RA2, ATF3, OLFM1, MAN2A1, FKBP1B, GUK1, FBXL12, ZMAT3, ASPH, PRELID3B, APOB, CLEC3B, ADGRF5, UGT2B17, STX7,
FGF13, CALD1, MATN2, SEMA5A, FRZB, TAP1, MAB21L2, OBSL1, DMAC2L, BTBD3, KCMF1, SVEP1, SLC25A5, RTN2, PDGFD, CLIC5, MSX1, LAMA4, EPHA3, GSTT1, HECA, FADS3, NLGN4X, CNN3, RNF103

Decreased expression (249):
LTF, S100A9, LCN2, S100A8, ENC1, S100A12, TPSAB1, PITX3, BPI, CEACAM6, PRG2, AOC1, FCN1, CST7, CEACAM8, PLBD1, MYB, DEFA4, HTRA1, ITGAM, TCN1, CHI3L1, CAMP, RNASE3, RTN3,
FGR, TACSTD2, CSTA, RNASE2, NPR3, ANP32E, HP, CXCL1, ALOX5AP, MEIS2, PKM, TARP, ERAP2, IL2RG, CYP1B1, AUTS2, CYBB, AGR2, MMP8, MGAM, PAK1, LGR5, ZDHHC6, KAZN, EYA2,
PTK2B, S100P, GALNT1, NKX3-1, NQO1, EFHD2, ZBTB18, PLAUR, MNDA, PIP4K2A, CRISP3, SLC5A6, GCA, IKZF1, LGALS2, FAM171A1, RGS4, SYNE1, PRKCA, SMYD3, ADD3, DAPK1, GLIPR1, CTSD, BMP4,
NTS, PTP4A2, SLPI, FXYD2, TYMP, TGFB1, H2AX, RNF167, CXCL3, LCP2, MS4A3, TSPO, AZU1, TNFSF10, PGGHG, MMP7, EMP3, BCL7B, CLEC5A, SEMA4D, OLFM4, PPM1H, YKT6, PHGDH, GGT1,
TLK2, RCAN1, SERPINA1, PGLYRP1, CEP55, FPR1, CAPN3, SGMS1, ARHGAP22, TIMM22, EPX, IRX5, SLCO4C1, CLDN4, CXCL8, BIN2, GUCY2C, CNP, NCF1C, AMD1, PADI4, DCUN1D4, SRC, PDZK1IP1, TREM1,
ENPP4, BCL2A1, PLAAT4, ACSM3, ARL4C, APOBEC3G, S100A7, DGKZ, ARID1A, TBL1X, BHLHE41, CTSG, CSGALNACT1, GPSM3, SMC1A, MED22, LYN, KLK11, HMGB2, PDZD8, PTPN22, KRT16, BMI1, ELF3, DEPTOR,
IKBKE, CPSF4, TMC5, MUC4, NR1H2, CLC, DENND1C, LAIR2, MDC1, CD3E, EPHX1, VTCN1, ACACA, ENO2, DBF4, RAB27A, HK3, PPP3CB, PRKCQ, PTPN7, ARHGAP26, CD4, XCL1, HAS2, RETN,
TGFA, VCAN, TSPOAP1, RCBTB2, RBM14, KIF5B, BIRC5, VNN1, FCER1G, PI3, DACH1, SLC37A4, SSBP3, CITED2, CASC3, ZNF274, MMP9, CD2, RXRA, COL1A2, TRPV2, TRIB2, FYB1, PRKAR2B, CYBA,
CDH3, SCARA3, EFNB2, ZBTB38, CCL5, PRRC2A, PRTN3, SLC4A2, DPP4, NISCH, PLK2, MAFB, GSAP, PHLDA2, BAZ1B, ELANE, SLCO1B3, TNIK, SCD, PIK3R1, TOM1, IDO1, RIN2, GALNT10, CTSW,
SOX9, GFAP, TECR, RGS1, TNFAIP2, SERPINB10, MAP3K5, PSRC1, NR1D2, UPK1B, CLDN3, CD177, CD9, EPHA4, MMP12, MBL2, S100A11, UCHL1, NHERF1, CHST2, CFP, BASP1, GPX2, CYP4F3

Gene list: NFKBIZ
nuclear factor of kappa light polypeptide gene enhancer in B-cells inhibitor, zeta. This gene is a member of the ankyrin-repeat family and is induced by lipopolysaccharide (LPS). The C-terminal portion of the encoded product which contains the ankyrin repeats, shares high sequence similarity with the I kappa B family of proteins. The latter are known to play a role in inflammatory responses to LPS by their interaction with NF-B proteins through ankyrin-repeat domains. Studies in mouse indicate that this gene product is one of the nuclear I kappa B proteins and an activator of IL-6 production. Two transcript variants encoding different isoforms have been found for this gene. [provided by RefSeq, Jul 2008] (NCBI Entrez Gene Database, 64332)
Link: https://ncbi.nlm.nih.gov/gene/64332
